Zonisamide
Homo sapiens, Enrichr library LINCS L1000 Chem Pert Consensus Sigs

Set type: genes differentially expressed after treatment with a drug or compound
Resource: https://maayanlab.cloud/sigcom-lincs/#/Download

Up-regulated or higher (244):
APOLD1, RORA, GLUD2, PKM, MCM5, PSMB9, SMYD2, SERPINI1, SIDT1, LTF, PLBD1, LGALS3, CDCA4, TUBB4B, TM4SF1, SLC4A4, UNC13B, KDM5D, RPS5, RAN, ARPC5, MSMO1, HLTF, FBXL12, COG7,
CXCL2, DOK5, ACAT2, STEAP1, RPL29, MUC16, APOM, ZNF32, S100A2, KYNU, CHI3L1, SET, COL6A3, AHR, ATP5F1A, NOTCH3, PGAM1, EMX2, MMP12, NMB, SIRT3, IDE, APOC2, ESM1, GHR,
PSMB8, CRIP1, CXCL5, ALAD, MGAT4A, GJA1, TNFRSF11B, TARP, ID4, IVNS1ABP, GPM6B, TNC, ENG, UBL5, ANPEP, SUMO3, PLVAP, BTN3A2, HSPA8, CSRP2, TPI1, NME4, MRPS16, PTBP3, HLA-C,
RMND1, PCNA, ZIC1, FTO, SFN, CDC20, GRIA2, PGF, TYMS, FOXG1, PDZK1IP1, ADAMTS5, PSMD10, NRCAM, PGK1, TIMM22, POP5, BBOX1, PLPP3, CRYL1, PRPF4, SATB2, PDLIM4, SSBP2, HMGB2,
PPIC, EIF3I, VBP1, CXADR, HLA-B, KDM3A, SNRPD1, TYRP1, IGFBP2, HAT1, EIF5, TAGLN2, AHCY, NUSAP1, TMEM158, CD44, CDH3, SPCS1, MICALL1, DAZAP2, PI3, SNRPB, RFNG, YWHAE, CDH2,
IGFBP5, MYCL, FABP7, SSBP1, TUBB, ZWINT, LTBP2, RBBP4, FZD1, NCBP2, TRIB2, UBE2G2, EYA2, CFI, CXCL3, BATF3, DIRAS3, MDK, SMAGP, DNAJC9, POSTN, MRPL40, IL10RB, ID3, EFNB2,
TMEM230, ACOX2, SPINK5, SLC6A14, FKBP1A, ENO1, LTBP1, SLIRP, PLGRKT, HMGB3, BHLHE41, HMGN2, ALOX5AP, ERAP2, E2F2, RPL26L1, TBX2, RCAN1, AK4, AGTR1, IMPDH2, CDK2AP1, KRT5, CGGBP1, DNTT,
PFKL, DHRS9, IFRD2, CHL1, NDP, KRT16, ZNF266, TRMT5, ZNF177, IRF1, FAM107A, ZNF44, TLK2, LSM2, RAB6A, CD200, GSTA4, LEPR, TPM4, CDC42SE1, COXFA4L2, CCL20, NPC2, PSMB3, IL13RA2,
CD59, CAP1, ENO2, AKR1B10, ARL4C, RASA1, RNF128, RNF167, TCEAL1, TPGS2, ITGAE, LCN2, HIGD1A, LAMA3, APOBEC3G, NETO2, ACSS3, CALML3, MIF, LCP2, SLC14A1, MARCKSL1, SRGN, CXCL1, SCD,
EPHA4, YWHAQ, TNFAIP3, BCAS3, BIN2, CORO2B, MGP, TARBP1, CDC42, TRAPPC3, ITGA4, SLC37A4, HLA-F, ADH5, FCGBP, SALL1, CXCL8, MARCKS, MMP7

Down-regulated or lower (248):
ABLIM1 ACSL1 ADCY9 ADGRG6 ADH1B ADIPOQ ADRA2A ALDH1A1 APOD ARG2 ARHGAP29 ASPN AXL BICC1 BMP4 BST2 CAB39 CCL19 CCL8 CD163 CD36 CD55 CDKN1C CEBPB CFD
CHRDL1 CILP CLC CLU COL10A1 COL14A1 COL4A5 COL4A6 COL5A2 CPS1 CST1 CST4 CTSC CXCL12 CXCL14 CYB5R2 CYP1B1 DCN DDAH1 DDX3X DEGS1 DLK1 DNAJA3 DNAJC12 DPT
DTX4 EEF1A2 EFNA1 ELF1 ENTPD4 EPB41L3 ERBB3 ETNK1 ETS2 FABP4 FAM114A1 FBLN1 FBLN2 FBN2 FGF13 FGFR1 FGFR2 FILIP1L FNBP1L FOXO1 FZD2 GABRE GATA2 GBP2 GCC2
GNAI1 GPRC5B GSPT2 HOXB6 HOXC6 HOXD1 HSD17B2 HSPB8 HSPH1 IFI27 IFIT1 IGFBP1 IRS1 ISG15 ISG20 ITIH5 JMJD6 KDM6A KRT18 KRT7 L1CAM LAMB1 LAPTM4A LEPROTL1 LIMCH1
LRRC15 LRRC49 LY6E MAP7 MB MBP MCOLN1 MFAP2 MFAP4 MGLL MN1 MS4A1 MSLN MTUS1 MUC5B MXRA5 MYBPC1 MYH10 MYO6 MYRF NAT1 NFE2L1 NHERF1 NIT1 NNMT
NOTCH2 NOTCH2NLA NPTX2 NR1H3 NR2F2 NR3C1 NTS NUAK1 NUDT11 NUP58 NVL NXN OLFML3 OSBPL10 OSR2 PARP4 PBX1 PCSK6 PDCD4 PDE10A PDGFRL PDZD2 PEG10 PEG3 PFKFB3
PHACTR2 PITX1 PLA2G4C PLAAT3 PLAC8 PLD3 PLIN1 PLPP2 PRKCQ PRKCZ PRSS8 PTCH1 PTGIS PTPN13 PXDN RAB29 RBPMS RELB RERE RETREG1 RFX5 RGS13 RGS2 RRBP1 RSAD2
RTN2 SCGB2A2 SEC14L1 SEC62 SERPINA1 SERPINB9 SERPINF1 SERPING1 SFRP1 SGCE SHTN1 SLC19A2 SLC30A1 SLC31A2 SLC35D1 SLC38A1 SLC39A14 SLC39A8 SLC7A7 SLC7A8 SLCO4A1 SLIT2 SMC1A SP110 SPAG16
SPP1 SRC SRD5A1 ST6GAL1 ST6GALNAC5 STAP1 STAR STAT6 STK39 STX7 SVEP1 SYNE1 SYNM SYT1 TACC2 TASOR2 TBC1D9 TCF12 TCF7L2 TENT4A TES TFAP2C TFF1 TFF3 THBS2
THBS4 TIMM17B TIMP1 TM4SF4 TM9SF3 TMED5 TMT1A TNNT1 TNS3 TOB1 TOX3 TP53BP2 TPD52 TRPM4 TSC22D1 TSPAN13 TTN UBA1 USP11 VTCN1 WDR13 ZBTB18 ZHX2
